Organism: Mus musculus
Source: Enrichr library RNAseq Automatic GEO Signatures Mouse
Set type: genes differentially expressed between conditions of a GEO RNA-seq study

Up-regulated or higher (250):
A130051J06Rik, Aaas, Aadac, Abhd8, AC245272.1, Acaa2, Adgrd1, Adgre5, AF529169, Agmat, Akr1b8, Aldh2, Alox15, Alpl, Ano7, Anxa5, Ap3s1-ps1, Apcdd1, Apoc2l, Apol9a, Apol9b, Aqp8, Asap3, Atp13a2, Atp4a,
Atp5mc2, Atxn10, Bax, Bbc3, BC002163, Bmp4, Calcoco1, Cbr3, Ccl6, Cd83, Cdkn2a, Ces2g, Clps, Clu, Crip2, Cspg4, Gip, Cyp2b13, Cyp2d10, Cyp4a10, Ddit4l, Dmrt2, Dmrt3, Dpysl3, Dus2,
Dynlt1b, E2f2, Ear-ps2, Ear10, Eda2r, Elfn1, Ern2, Esr1, Esx1, F10, Fam20c, Fau, Fbl-ps2, Fbln5, Fcgbpl1, Fcgrt, Ffar2, Fignl2, Fndc5, Foxq1, G6pc1, Gabarapl1, Gabbr1, Gas6, Gdap1l1,
Ghrl, Glo1-ps, Glul, Gm10145, Gm10259, Gm10335, Gm12892, Gm13394, Gm13410, Gm13456, Gm13690, Gm13772, Gm14165, Gm14305, Gm14822, Gm15459, Gm15725, Gm15801, Gm18326, Gm28374, Gm3375, Gm3667, GM43796, Gm45225, Gm5148,
Gm7224, Gm7329, Gm8276, Gm8494, Gm8624, Gm8730, Gm8783, Gm9625, Gm9726, Gng11, Grip2, Grm4, H2-Q10, H2-Q5, H2-T13, H2-T25, Hcn4, Hddc3, Hgfac, Hmga1b, Hmgcs2, Hoxc9, Igf2, Intu, Irx3,
Isl2, Itpripl1, Jag1, Kcnk6, Kdelr3, Kdg4-ps1, Klc3, Klk1, Krt12, Ldhb, Lgals3bp, Lmcd1, Sap25, Lrrc3, Lypd3, Lypd6, Maged1, Maged2, Mamld1, Man2a2, Mbl2, Mgmt, Mlxipl, Msx1, Mtap,
Nbeal2, Ndrg1, Nhsl2, Nmu, Nphs1, Npl, Nptx1, Ear2, Ocm, Otop3, Otx1, Pam16, Paqr9, Phlda3, Pianp, Pla2g10, Pld3, Pllp, Plod1, Plod2, Prcp, Prodh2, Rab11fip5, Ramp1, Ramp2,
Rap1gap, Rarg, Rasal1, Rec8, Reg4, Ret, Rgs14, Cck, Rnf130, Rnf26rt, Rnf39, Romo1, Ror2, RP24-229E19.1, Rpl10a, Rpl27, Rpl28, Rpl30-ps10, Rpl31, Rpl35, Rpl36a-ps3, Rpl41, Rpl5, Rpl9-ps6, Rplp0-ps1,
Rps12-ps3, Rps2-ps10, Rps25-ps1, Rps27, Rps28, Rtl8a, Sall2, Scarb1, Scnn1a, Sco2, Sct, Sec61g, Sec61g-ps2, Selenom, Septin6, Sh3bgrl3, Slc12a8, Slc22a15, Slc25a42, Slc26a8, Slc28a2b, Slc39a4, Slc6a3, Smpd1, Spink4,
Sst, St3gal1, St8sia6, Stard9, Stox2, Susd2, Tbc1d16, Tcf24, Tdrp, Tert, Tgfbr3, Thsd4, Tmsb10, Tmt1a2, Tnfaip2, Trpm2, Tymp, Uba52, Upk3bl, Ush1g, Wwc2, Zfp385a, Zfp579, Zfr2, Zg16

Down-regulated or lower (250):
Lgr4, Yme1l1, Cpne3, Zfp942, Selenot, Fem1b, Vamp7, Ube2g1, Smc6, Trappc6b, Cyp2c40, Pgk1-rs7, Ppp4r2, ADSS, Fam135a, Picalm, Gm10076, Wrn, Eif1a, Ptp4a1, Nbeal1, Tbc1d15, Ptges3, Arfgef1, Gm10563,
Abcb7, Gm10075, Lypla1, Fgl2, Sos2, Ppp3r1, Abhd17b, Yes1, Gm15542, Cggbp1, Gm12693, Septin7, Ctdsp2-ps, Gk, Fcho2, Rp2, Prpf40a, Ttc39b, Dhx36, Gm8752, Ulk4, Rps27a-ps3, Gm9797, Hif1a, Stag2,
Sptssa, H2af-ps2, Gm5559, Zfp654, Slc35a3, Eed, Mrpl23-ps1, Ptbp3, Zfp800, Dnaja1, Gm2962, Psmc6, Ube3a, Gm8814, Rab18, Hace1, Plb1, Rps12, Kif5b, Pdcd10, Gm14681, Ppp1cb, Gm8186, Gm10177, Naaa,
Gm10163, Smarca5, Jak2, Paip1, Tmx1, Defa35, Cyp3a13, Dennd1b, Gmfb, Trnt1, Dpp4, Atp6-ps, Rbm12b1, Mier1, Fabp6, Gm5641, Chuk, Mal2, Uba52rt, Fbxo33, Gm10123, Oxct1, Znrf2, Cyrib, Vbp1,
Apoo-ps, Nme7, Scoc, Gm6916, Zfp994, Pten, Fam3b, Nnt, Rap1b, Coxfa4l3, Chordc1, Ramac, Skil, Slc35a5, Kitl, Tank, Zfp518a, Scpep1, Rap1a, Ms4a12, Tasor, Lrrc19, Syap1, Acbd5, Duoxa1,
G3bp2, Nr1d2, Tmod3, Mob4, Cfl2, Xpo1, Purb, Map3k2, Hltf, Gm12254, Calm2, Rpl23a-ps3, Dr1, Srsf3, Rpl39-ps1, C1d, Vma21, Gm11512, Nsd1, Cnot6l, Zfp937, Cop1, Ubb-ps, Hycc2, Hook1,
Ccnc, Rnf6, Smim15, Gm4332, Etf1, Zfp442, Spopl, Gdi2, Slc71a2, Gm10232, Rab5a, Zfp943, Rock1, Tbc1d1, RP23-74O12.8, Ca4, 6820431F20Rik, Rpl10-ps3, Matr3, Zfp62, Dennd6a, Ifih1, Sec24a, Serpinb1-ps1, Chm,
Rps27rt, Tra2b, Gm7206, Snx13, Erbin, Usp9x, Arl6ip6, Cept1, Srpk2, Gm10288, Naa30, Mia2, Sft2d1rt, Gm4366, Dlat, Khdrbs1, Gm10053, AW549877, Col1a2, Tmed7, Synj2bp, Lin7c, Gm6741, Dnajb9, Pla2g4c,
Rap2c, Gm5699, Pdzd8, Ccdc68, Azi2, Sh3bgrl, Cox5b-ps, Cdc14a, Duoxa2, Gm7336, U90926, Pin4-ps, Defa41, Dek, Krcc1, Gm21092, Kras, Lrif1, Rab11a, Rpl27-ps3, Ythdf3, Gsr, Srp54a, Yipf4, Sypl1,
Dynlt1-ps1, Xiap, GM20390, Gm10221, Gm4149, Ncoa4-ps, Rpl31-ps8, Ppp3cb, Gm10443, Actr2, Mims1, Slc51b, Gm21769, Cmpk1, Ythdc2, Ap3s1, Tmem117, Gm10705, Slc1a1, Zbtb6, Gm6483, Cox7c-ps1, Tmf1, Atrx, Strn3

Gene set: Factor-Dependent Anti-Repressive Exclude Extended GSE98724 2
Study: GSE98724
